# CPC013 VCAP 24H-hy-10161-10.0

Organism: Homo sapiens
Source: Enrichr library LINCS L1000 Chem Pert
Set type: genes differentially expressed after treatment with a drug or compound
Resource: https://clue.io/

Up-regulated or higher (27):
ABHD2, ABL1, ANKRD36BP2, APAF1, ARF6, ARHGEF40, ARID4B, ASB1, ASS1, ATP6V0C, CFAP45, CHIC2, CHRDL1, CIZ1, CLTA, DAXX, DBP, ELMO1, GNB5, HROB, HSPH1, IGHM, KIAA0753, MYL9, OXCT1,
RPN1, TP53

Down-regulated or lower (22):
APBA1, ARSD, C1orf35, CASP1, DCAF11, DMWD, EPOR, EZH2, IFNGR1, IL22RA1, INPP5B, ITGB4, KRT10, L1CAM, L1TD1, NAV2, NOX1, P2RY14, PPFIBP2, RBCK1, TAF6, TRPM3
